# SOX4

Organism: Homo sapiens
Source: Harmonizome dataset LINCS L1000 CMAP CRISPR Knockout Consensus Signatures
Set type: gene perturbation
Association: gene-gene associations by differential expression of gene A following perturbation of gene B
Measurement: gene expression by L1000 assay

SRY (sex determining region Y)-box 4. This intronless gene encodes a member of the SOX (SRY-related HMG-box) family of transcription factors involved in the regulation of embryonic development and in the determination of the cell fate. The encoded protein may act as a transcriptional regulator after forming a protein complex with other proteins, such as syndecan binding protein (syntenin). The protein may function in the apoptosis pathway leading to cell death as well as to tumorigenesis and may mediate downstream effects of parathyroid hormone (PTH) and PTH-related protein (PTHrP) in bone development. The solution structure has been resolved for the HMG-box of a similar mouse protein. [provided by RefSeq, Jul 2008] (NCBI Entrez Gene Database, 6659)

Increased expression (250):
CHEK2 CA2 IFI27 GPX2 IGF1 CASP10 ABLIM1 TFF1 CYBA LGALS3BP RNASET2 HSPA2 SLC39A14 MX1 TENT5A IFI6 SERPINE2 AKR1B10 CEACAM6 LGALS4 EIF5A COL14A1 TPD52 AKAP12 GCNT3
MT1M SP110 CXCL14 GPRC5A CH25H GAS6 MTUS1 MT1X TCN1 POLDIP2 RNF128 TRIP6 ADCY9 SEMA3C HOMER1 KLF4 MAP7 IFIT1 GATA6 NRCAM MX2 SPINK1 H2BC12 FBLN5 MGLL
KRT20 RAB21 ESRP1 FCGBP GUCY2C RBM34 TCIM CAPN3 F2RL1 MBD1 LAMB1 FA2H SLC12A2 PCSK5 PLAAT3 TSPAN1 MYRF GOLGA8H TRIM14 TFPI2 CEACAM1 OAS3 LAMA2 LIF CFD
SLC19A2 CXCL8 SORL1 CDH17 NPIPB3 DDX10 PARP12 RFTN1 MALL FBN1 RAB11FIP1 CRK TFF3 C3 TM7SF3 MT1F MUC13 FXYD3 CLIC5 BIRC3 MT1G PAPSS2 LAMA3 PPIF IFIT3
TNFSF10 IL1R1 PFKFB3 BHLHE41 AKR1C3 PTGER4 MT1E IL6 PTHLH EDN3 DEPTOR OAS2 EPCAM NAT1 EDEM1 OPTN PTK6 TPCN1 FNDC3B IL1R2 RETREG1 ITPR3 TRIM22 LYN CFH
SLC1A1 KCTD12 QDPR ACAT1 MCL1 ISG20 MT1H NT5E GNA11 NFE2L3 NDRG1 ARL14 HERC6 NFATC3 XAF1 KLK10 CXCL5 FKBP4 ABCG1 GCH1 PON3 MOCOS IFIH1 OAS1 PLCG2
CXCL1 MUC5B HSD17B2 ALDH1A1 GMDS RELB RUNX3 SPTBN1 CTSS DUSP5 MUC2 KARS1 ARPC1B MLXIP SAMD9 IFI44L CILP H2BC5 IGF1R MBL2 DLK1 ASAP1 CDKN1A IL32 CDK2AP2
RAB8A PLAU STC1 NOP56 FUT8 IFI16 SOBP SLC67A1 MCCC2 EEF1D P4HA2 PLEKHA5 ISG15 TRIM38 CEACAM5 HAL TPP1 OASL ITIH5 SCUBE2 HERC5 BST2 UBAP2 PAWR DDX60
OXA1L TTC28 MAF GPI PCNA KBTBD11 MAN1C1 PCDH9 ATIC CREB3L1 STX3 ECM1 HEATR1 KLF5 PYCARD PDZD2 TARS1 ABCC3 KCNK1 PRPS2 SLC2A5 RTCA TTC39A ABCA8 COL15A1
PHB1 SOCS1 GSDMB NR4A2 DDIT3 SPINK4 COQ8A KIAA0930 HMGCS2 ZC3HAV1 PSMB8 IL6ST NOLC1 HMBOX1 INSR IRF7 CD55 DST RBPMS SEMA3B ATP2A3 GAREM1 UAP1 TSPAN8 ERMP1

Decreased expression (250):
TMSB15A BEX1 S100A8 PCP4 CLU SOX11 CRABP2 MMP9 KRT15 MEIS1 APOBEC3B CRIP2 CHI3L1 S100A9 TUBA1A PLCB1 PSMD10 PFN2 CDH3 ORM1 CDK19 IGFBP5 CETN2 CCNB2 PKIA
RTN1 MDK LTBP1 RAD23B EREG KRT5 PDGFC OBSL1 DCK ABHD6 RDH11 TSPAN6 CD8A APOA2 ZBED8 ANP32E C14orf132 IGFBP2 H2AC25 GRIA2 CD200 TSPAN5 KIF20A CHIT1 TMEM158
BEX4 KIAA0232 RAPSN GSTA4 SLC14A1 BCAT2 TSPYL4 MCTP1 ATXN1 TAGLN3 MMP1 FADS1 SLC25A14 SIRT3 CGRRF1 NR2F1 TNC CNOT8 KRT13 CDKN1B MAL SELL NREP RASGRP1 CCNA2
CCR7 RAP2C CDKN2C ZFPM2 TM4SF1 LMNB1 LGALS1 RHOB HMGB2 PCGF3 MSMO1 NUP54 RBX1 FBXO3 TSC22D1 LTF SERPINA1 CRLF1 DENND2D COPS4 BCL2A1 CD2 ZSCAN31 SELENBP1 AKR1B1
LDOC1 SOCS5 PANK3 CIT RNF41 RSBN1 CD99 MAT2B PPP3CB GABRP CD52 EFHC2 UBE2E3 SYT11 YPEL5 PSRC1 ARL6IP1 CRISP3 NES DUSP2 ABCC4 GAPDH STAG2 CCNG2 FASN
LDB2 CAPG FZD2 H1-10 RAB33A MPP1 HMGCR MB SALL2 HMGB3 RIPOR2 SLC35E2B TMEM35A CHKB ACAT2 LCP1 FGR SPOCK1 G6PD NOTCH1 ISCA1 MAD2L1 ITGAE S100A4 TMEM187
FKBP14 PTMS CD69 GGH CD3D TBXA2R TPM4 NFE2 PSPH VTCN1 MPPED2 SPARCL1 ID4 WLS ZNF274 PTN DNAJB14 NEUROD1 COA1 TRAPPC3 PPP1R17 PAFAH1B3 RNF11 ADGRE1 SLC5A6
SETMAR LRRC17 NDP INSM1 S100A7 SCD NPY GNG4 TBC1D16 HMGN5 MAN1A2 EXTL2 APOBEC3A DEPP1 ZNF226 SSBP2 TMEM14B STMN1 VBP1 DEK PPM1B POSTN SCP2 MDFIC AP2S1
CROCCP2 PIMREG G3BP2 UBE2E1 ODC1 SNAP25 EFNB3 SH3GL3 NCKAP1 GPER1 CRMP1 SKP1 RGS1 DBN1 RCN2 FOLR1 COL9A3 APOB DIRAS2 MAB21L1 MOSPD1 ANXA5 ADK OLFM1 FBXW11
RGS4 MAGEH1 CBX5 C5AR1 AMD1 EIF1B FSD1 ZFAND5 RMI1 TMEM165 SEMA4C RPA3 KIF4A CP GPR183 PPM1H IL2RB CRY1 EAPP NDUFA6 UNC119B DEPDC1 CYP1B1 SLC1A3 ROCK2

Link: https://ncbi.nlm.nih.gov/gene/6659
